Organism: Homo sapiens
Source: Harmonizome dataset Tahoe Therapeutics Tahoe 100M Perturbation Atlas
Set type: drug perturbation
Association: gene-drug perturbation associations by differential expression of gene following drug perturbation
Measurement: gene expression by RNA-seq

Increased expression (100):
ERRFI1, DST, GAPDH, HDAC9, RUNX1, SQSTM1, RPS12, GBE1, PSD3, NPAS2, SPAG9, FMNL2, MYOF, ZSWIM6, FNIP1, MACF1, CAPRIN2, TRIO, TXNIP, ARIH1, ZDHHC14, INTS6, RPL4, JMJD1C, SP100,
EEF1A1, KCNMA1, HSPA8, CD44, BNIP3L, SPTAN1, LDHA, NPM1, P4HA1, LYST, ZBTB38, TSC22D1, TP63, UBC, BIRC3, TTC3, SIK3, BCAR3, AKAP9, CRIM1, GLS2, BRD2, WWTR1, PARP14, PDIA4,
RAB1A, PRELID2, PPP1R15A, B2M, AHNAK, ASAP2, SLCO1B3, PLEKHA4, BIRC2, MKLN1, LCOR, STAT1, GOLGB1, TPM3, CRY1, PTK2, RAD51B, COPA, RALGAPA2, DLG1, H1-0, FOS, CDK13, HERC4, EXOC4,
ATM, HOMER1, GNGT1, HIVEP2, CAMTA1, APLP2, SFTPA2, IQGAP1, RPS18, HSP90AB1, ANKRD36, CTBP2, LPP, RPS27A, HIVEP3, USP9X, FNDC3B, BICD1, ZNF292, POFUT4, DCAF6, VEGFC, SEC24A, HLA-E, ZC3H11A

Decreased expression (100):
- VIM (vimentin)
- MT2A (metallothionein 2A)
- PTMA (prothymosin alpha)
- TMSB10 (thymosin beta 10)
- RPL35A (ribosomal protein L35a)
- POTEF (POTE ankyrin domain family member F)
- RAI1 (retinoic acid induced 1)
- MT1X (metallothionein 1X)
- HMGA1 (high mobility group AT-hook 1)
- RPS6 (ribosomal protein S6)
- SERPINE1 (serpin family E member 1)
- ACTG1 (actin gamma 1)
- PABPC1 (poly(A) binding protein cytoplasmic 1)
- FTL (ferritin light chain)
- TXNRD1 (thioredoxin reductase 1)
- KTN1 (kinectin 1)
- EGR1 (early growth response 1)
- SRGN (serglycin)
- RPL23 (ribosomal protein L23)
- ZMYND8 (zinc finger MYND-type containing 8)
- EEF2 (eukaryotic translation elongation factor 2)
- RBM25 (RNA binding motif protein 25)
- ZFP36L1 (ZFP36 like 1 zinc finger CCCH-type)
- RPS19 (ribosomal protein S19)
- LOC112694756 (uncharaterized LOC112694756)
- SLC4A7 (solute carrier family 4 member 7)
- IL1RAPL1 (interleukin 1 receptor accessory protein like 1)
- CENPF (centromere protein F)
- KPNB1 (karyopherin subunit beta 1)
- TNFRSF6B (TNF receptor superfamily member 6b)
- PHLDB2 (pleckstrin homology like domain family B member 2)
- MKI67 (marker of proliferation Ki-67)
- HSP90AA1 (heat shock protein 90 alpha family class A member 1)
- SMC4 (structural maintenance of chromosomes 4)
- TNFRSF10D (TNF receptor superfamily member 10d)
- VDAC1 (voltage dependent anion channel 1)
- RPL5 (ribosomal protein L5)
- SPRY4 (sprouty RTK signaling antagonist 4)
- FERMT1 (FERM domain containing kindlin 1)
- GPRC5A (G protein-coupled receptor class C group 5 member A)
- CADM2 (cell adhesion molecule 2)
- RPLP1 (ribosomal protein lateral stalk subunit P1)
- PRKRIP1 (PRKR interacting protein 1)
- FOSL1 (FOS like 1, AP-1 transcription factor subunit)
- ITGB1 (integrin subunit beta 1)
- EIF5B (eukaryotic translation initiation factor 5B)
- UPP1 (uridine phosphorylase 1)
- MIS18BP1 (MIS18 binding protein 1)
- KHDRBS1 (KH RNA binding domain containing, signal transduction associated 1)
- MAP1LC3B (microtubule associated protein 1 light chain 3 beta)
- PDIA3 (protein disulfide isomerase family A member 3)
- SRGAP1 (SLIT-ROBO Rho GTPase activating protein 1)
- PFN1 (profilin 1)
- RPL34 (ribosomal protein L34)
- LRRFIP1 (LRR binding FLII interacting protein 1)
- SEMA3A (semaphorin 3A)
- NUCKS1 (nuclear casein kinase and cyclin dependent kinase substrate 1)
- RASSF8 (Ras association domain family member 8)
- FBXO11 (F-box protein 11)
- ATRX (ATRX chromatin remodeler)
- HSPD1 (heat shock protein family D (Hsp60) member 1)
- YBX3 (Y-box binding protein 3)
- FLNB (filamin B)
- NAMPT (nicotinamide phosphoribosyltransferase)
- WARS1 (tryptophanyl-tRNA synthetase 1)
- SERPINB1 (serpin family B member 1)
- ANXA1 (annexin A1)
- RAB27B (RAB27B, member RAS oncogene family)
- TM4SF1 (transmembrane 4 L six family member 1)
- S100A6 (S100 calcium binding protein A6)
- RPS8 (ribosomal protein S8)
- COL5A2 (collagen type V alpha 2 chain)
- CAPN2 (calpain 2)
- PRRC2C (proline rich coiled-coil 2C)
- EIF1 (eukaryotic translation initiation factor 1)
- TIMP1 (TIMP metallopeptidase inhibitor 1)
- SLC20A1 (solute carrier family 20 member 1)
- RPS14 (ribosomal protein S14)
- TMEM41B (transmembrane protein 41B)
- NT5E (5'-nucleotidase ecto)
- PODXL (podocalyxin like)
- TPM4 (tropomyosin 4)
- LGALS1 (galectin 1)
- UBE2D2 (ubiquitin conjugating enzyme E2 D2)
- S100A10 (S100 calcium binding protein A10)
- GCNT2 (glucosaminyl (N-acetyl) transferase 2 (I blood group))
- S100A11 (S100 calcium binding protein A11)
- KMT2E (lysine methyltransferase 2E (inactive))
- SREK1 (splicing regulatory glutamic acid and lysine rich protein 1)
- RPS24 (ribosomal protein S24)
- GPAT3 (glycerol-3-phosphate acyltransferase 3)
- P4HB (prolyl 4-hydroxylase subunit beta)
- PGK1 (phosphoglycerate kinase 1)
- SLC38A2 (solute carrier family 38 member 2)
- MT1E (metallothionein 1E)
- PLAUR (plasminogen activator, urokinase receptor)
- HSPA9 (heat shock protein family A (Hsp70) member 9)
- GARS1 (glycyl-tRNA synthetase 1)
- EIF2S2 (eukaryotic translation initiation factor 2 subunit beta)
- ANP32B (acidic nuclear phosphoprotein 32 family member B)

Gene list: DT-061_MIA PaCa-2
DT-061 perturbation in MIA PaCa-2 cell line (Tahoe Therapeutics)
